9hr ranitidine
Rattus norvegicus, Enrichr library TG GATES 2020

Set type: genes differentially expressed in rat or human cells and tissues after a compound
Resource: https://toxico.nibiohn.go.jp/english/

Genes (45):
- Ajuba (ajuba LIM protein)
- Aldh1a1 (aldehyde dehydrogenase 1 family, member A1)
- Apln (apelin)
- Chn2 (chimerin 2)
- Cxcl1 (C-X-C motif chemokine ligand 1)
- Cxcl10 (C-X-C motif chemokine ligand 10)
- Cxcl13 (C-X-C motif chemokine ligand 13)
- Cyp17a1 (cytochrome P450, family 17, subfamily a, polypeptide 1)
- Deptor (DEP domain containing MTOR-interacting protein)
- Dimt1 (DIM1 rRNA methyltransferase and ribosome maturation factor)
- Dmac2l (distal membrane arm assembly component 2 like)
- Dock11 (dedicator of cytokinesis 11)
- Eif3a (eukaryotic translation initiation factor 3, subunit A)
- Esm1 (endothelial cell-specific molecule 1)
- Fgf1 (fibroblast growth factor 1)
- Gpnmb (glycoprotein nmb)
- Gsta3 (glutathione S-transferase alpha 3)
- Hsd3b7 (hydroxy-delta-5-steroid dehydrogenase, 3 beta- and steroid delta-isomerase 7)
- Itsn2 (intersectin 2)
- Jam2 (junctional adhesion molecule 2)
- Lmbr1l (limb development membrane protein 1-like)
- Mbnl2 (muscleblind-like splicing regulator 2)
- Mest (mesoderm specific transcript)
- Mga (MAX dimerization protein MGA)
- Micu2 (mitochondrial calcium uptake 2)
- Nr1i3 (nuclear receptor subfamily 1, group I, member 3)
- Nr5a2 (nuclear receptor subfamily 5, group A, member 2)
- Onecut1 (one cut homeobox 1)
- Pcp4l1 (Purkinje cell protein 4-like 1)
- Pigu (phosphatidylinositol glycan anchor biosynthesis, class U)
- Pmepa1 (prostate transmembrane protein, androgen induced 1)
- Retsat (retinol saturase)
- Rin2 (Ras and Rab interactor 2)
- Rwdd3 (RWD domain containing 3)
- Scpep1 (serine carboxypeptidase 1)
- Slc35a3 (solute carrier family 35 member A3)
- Stard13 (StAR-related lipid transfer domain containing 13)
- Tgm1 (transglutaminase 1)
- Trak1 (trafficking kinesin protein 1)
- Trim36 (tripartite motif-containing 36)
- Tsc22d1 (TSC22 domain family, member 1)
- Tspan18 (tetraspanin 18)
- Xbp1 (X-box binding protein 1)
- Zfp90 (zinc finger protein 90)
- Zscan5b (zinc finger and SCAN domain containing 5B)
